Organism: Homo sapiens
Source: Harmonizome dataset LINCS L1000 CMAP Signatures of Differentially Expressed Genes for Small Molecules
Set type: small molecule perturbation
Association: gene-small molecule associations by differential expression of gene following small molecule perturbation
Measurement: gene expression by L1000 assay

Increased expression (2):
- 1060P11.3
- KIF20A (kinesin family member 20A)

Decreased expression (7):
CCN2, CD24, CD59, CDK1, CLU, HES1, MYC

Gene list: BRD-K54256913_-666_A375_6.0_h_10.0_um
